Organism: Homo sapiens
Source: Enrichr library Sciplex Drug Perturbation Signatures 2025
Set type: genes differentially expressed after treatment with a drug or compound
Resource: https://jaspar.elixir.no/

Up-regulated or higher (498):
AHI1, JMJD6, CAMKMT, FBXO11, FGGY, TOP1, SLMAP, NOL3, GPC5, NEK7, NCOA6, LIMK1, PHKB, TP53BP1, ANKRD26, ARPC2, NEBL, NUFIP2, SERPINB6, HERC2, FAM222B, TPM4, AFF4, CFAP161, DNA2,
PRKACB, AP3D1, ZBTB44, GGT7, KIF15, RABGAP1L, KRT8, DNAAF9, IFT74, ANO10, SLC2A1, PTK2, MACO1, SORBS1, ST3GAL2, KIAA1958, GRIN2D, PDIA6, SPIRE1, GOLGA2, RPS27, ESYT2, SH2B3, ZKSCAN1, SCD,
ZMYND8, ARID3B, RAD23B, DLG1, ANO6, SLC25A5, SLCO2B1, PHACTR2, LAPTM5, RPS6KC1, BMPR1B, AKNA, RAP1A, PLEC, IGF2BP3, BIRC6, EIF2AK2, WDFY2, ZBTB20, CD58, NIPA1, TMEM62, ATM, RPL27, WDR44,
HLCS, MAPKAP1, STX12, ADGRB3, OSBP, STXBP1, FIS1, GPSM2, CCNT2, KRI1, USP34, ACTN4, ZFPM1, CAVIN1, GLG1, CD55, KANK2, KDM4B, YARS1, MARCHF7, ARID4B, MPHOSPH9, F8, RCSD1, ST13,
RSU1, RSBN1, LOC112694756, SLA2, PRAME, RELN, PDS5B, ANKRD17, RHOH, FAM13A, LCORL, BICD1, MLLT10, RPS15, SOS2, CD63, SRSF4, UBE2L3, YIPF5, MFSD12, PAFAH1B2, ARHGEF2, RMC1, HBS1L, PPP4R1,
EML2, ARID3A, ZCCHC7, RPAP2, OLA1, PUM2, ITGA2B, TSPAN5, MAP3K20, GANAB, RSRP1, TMEM117, CLOCK, FLNA, TNFRSF10A, PDPK1, CR1L, TMCO1, SYTL3, LIMD1, VPS54, STK26, NRDC, PPP3CA, EMSY,
BTRC, MOB1B, LPAR5, TMEM87B, ZNF395, FRYL, BAZ2A, DIP2B, SEL1L3, EGR1, TCF12, PHF12, SMURF2, RSPH3, SCAF1, SLC25A2, DFFA, USP49, VCL, DTX2, CAPZA1, RPL37, CCAR1, CAPZA2, KRIT1,
ZZZ3, SNAP29, CBL, ROCK2, OS9, SLC25A13, VGLL4, UBC, ASH1L, AZIN1, CATSPERB, TXK, NFIA, ARHGAP24, KIF13B, TMEM135, CLCN3, SLC38A1, GAPVD1, SATB2, DGKH, EIF3B, FBXL5, STRIP2, AK2,
RLF, ZNF518B, SEC24A, RPS14, DNAH14, NDUFA10, STAT5B, TMEM63A, VCPIP1, ILF2, RILPL1, ACYP2, DLGAP4, BCL2L1, VTI1A, KCTD11, SLC2A3, CDCP1, ICAM1, P3H1, HMBOX1, GTF3C1, RBM6, CLIP1, USP8,
FAM168A, CCDC32, PPP1R16B, SCAF4, ASXL2, MYO9B, KCMF1, NCOA7, SSH2, PMM2, SMIM44, FLOT1, BCOR, KDM5A, YY1AP1, TAX1BP1, RBM28, CALU, ARHGAP21, DHDDS, NALF1, GLRX3, FGD6, SDCCAG8, SIN3A,
SIPA1L1, HP1BP3, NUP62, FNBP4, CCDC91, SSBP2, SFTPA2, SLC25A25, FAM174B, TRAK1, UBR3, SKA2, CLIP2, MAP3K5, MAPK1, IARS1, TIMP1, SNX25, MEF2A, TUBA1C, G2E3, RAD51C, PIP5K1B, XXYLT1, TRPS1,
CDK17, RICTOR, APOLD1, ITPR2, TNPO2, CSNK1A1, MACF1, CAP1, STAT5A, ADAMTS3, AFF1, NBAS, PPM1B, CMBL, WARS1, NFATC2, SCAMP2, KIAA0513, CFAP97, ANXA11, ZNF175, P4HB, STAT3, PLEKHA5, KRT18,
UBA52, AGO3, TMEM120B, AGFG1, THOC1, BRD4, STYXL1, RPL27A, COPG2, NRXN3, SMAD6, RPL13A, PPM1E, CALN1, MCAM, KAZN, AKAP9, UNC13D, PDE3B, UBAP1, FXYD5, BABAM2, STXBP5, RBM23, EGLN3,
ORC4, TLK1, LIN54, DENND4C, STRBP, AFDN, UHMK1, TLE5, HIPK2, ENSA, CPEB1, GNPDA1, CAMSAP2, MSR1, P2RX1, TRIM11, PFKP, ANK3, GPBP1L1, VDAC2, RHOG, MARK2, TP63, SEC24D, RAB3GAP1,
RAI14, GSE1, MCM10, TOM1L2, MED13L, CACUL1, CNOT10, SLC7A1, H4C8, AK3, ELOVL7, GATAD2A, DNPEP, ECI1, RPL18, NIPBL, ERBIN, HPCAL1, EVL, FAM117B, SLC39A6, SND1, EPC1, PRPF8, CCM2,
INO80, MIPOL1, IGF2R, PHF21A, FUBP3, KIF2C, PARD3B, EPHB4, USP20, HDAC7, RARS2, WDR26, LSM14A, CORO1C, MPZL1, FDFT1, ST8SIA6, TTBK2, HERC4, ZNF644, TNFAIP8, DNM2, ZNF518A, ANGPT1, PCMTD1,
SLC39A11, INTS6L, LMNA, PXDN, BCL2L12, SLC30A9, UBE2D3, TMEM63B, SLC6A6, RMDN3, GALNT15, MDM4, NFATC3, PHGDH, STX5, DESI2, ANTXR2, ZRANB2, LCP2, PHTF1, POTEF, POLR2A, LDLR, RBMX, AMBRA1,
SQLE, FNBP1, GIT2, ARFGEF1, TGFB1, TEX10, PSMD8, PRKCB, SLC71A2, TBL1X, EGFL7, KDM5B, PRCC, PIAS1, ZFAND3, STK10, DYNC2I1, MAP7, RPS6KA3, SMG6, ARFIP1, EZR, ANKRD11, NCOR2, DCAF12,
WAPL, ETV6, TRAPPC9, PARPBP, CYB561, TAF12, TAF15, GOLM2, PARG, XPO4, USP33, NCLN, EPG5, SASH1, CROT, ST6GAL1, CUX1, ZNF445, RFX3, TASOR, FAM171A1, CCDC88A, SRGN, PTPN7, LMNB1,
EXOC6, RHOBTB3, EEF2, CBFA2T3, LITAF, HIF1A, PCSK6, VEPH1, BPTF, UBAC2, ZNF367, ADGRV1, PHACTR4, GCN1, DCAKD, EIF2A, USP12, KIF5B, LSR, EEF1A1, PARVB, SIK2, ACTR3

Down-regulated or lower (500):
ABCA7, ABCB7, ABCC5, ABHD18, ABL2, ACBD6, ACSS2, ADAM17, ADAMTS14, ADAMTSL4, ADD3, ADIPOR2, ADNP, AEBP2, AGO2, AGPAT4, AGPAT5, AHDC1, AIG1, AK1, ALDH1A2, ANK1, ANP32B, ANXA2, ARB2A,
ARFGEF2, ARHGAP11A, ARHGAP18, ARHGAP6, ARIH1, ARL15, ARL5A, ASPM, ATAD2, ATG13, ATL2, ATP1B3, ATP2B1, ATP6V0E1, ATXN2, AUH, BAG6, BAIAP2L1, BBX, BCR, BDP1, BLM, BRIX1, BRWD1, BSG,
CALR, CANX, CAPNS1, CAPRIN1, CBX1, CCDC137, CCDC14, CCDC47, CCNI, CCNY, CCT2, CCT3, CCT4, CCT5, CD2AP, CD320, CD46, CDC14A, CDCA2, CDCA8, CDK12, CDKAL1, CENPK, CENPP, CFH,
CHD9, CIP2A, CLASP2, CLCN7, CLTC, CMSS1, CMTM4, CNKSR3, COASY, CORO2A, CPED1, CRKL, CSDE1, CSPP1, CUL1, CUL2, CYP20A1, CYTH1, CYTH3, DCAF6, DDX46, DDX6, DENND5A, DHCR24, DIS3L2,
DLGAP3, DMXL2, DNAJA3, DNAJC11, DNAJC2, DNAJC6, DOCK8, DPEP2, DPF2, DPP8, DPY30, DST, DSTYK, DYNC1H1, DYNC2LI1, E2F3, ECD, EDEM3, EFR3A, EFTUD2, EHBP1, EIF3I, EIF4G1, EIF4G2, ELOVL6,
ELP4, ENO1, ENPP3, EPB41, ERGIC1, ESYT1, EWSR1, EYA3, F2RL3, FAF1, FAM117A, FAM162A, FAM178B, FAM20B, FANCL, FARP2, FASTKD1, FBXO17, FBXO28, FBXO42, FDPS, FGF13, FHIT, FNDC3A, FOXK1,
FOXP1, FRS2, FTH1, FXR1, GALNT2, GBE1, GCLC, GDPD1, GFPT1, GLYR1, GMDS, GMPR, GMPS, GPHN, GPR107, GRID1, GSK3B, GTF2F2, GTF2IRD1, GULP1, H1-10, H3-3B, HADHA, HBA1, HBA2,
HBG1, HBG2, HBZ, HDAC8, HEATR1, HEATR5B, HECTD4, HERC1, HIBCH, HIVEP1, HMGA1, HNRNPAB, HNRNPM, HNRNPR, HNRNPUL1, HS2ST1, HS3ST3A1, HSF1, HSP90AA1, HSP90AB1, HSP90B1, HSPA9, HSPD1, ICE2, IMMP2L,
INPP5B, IQGAP2, JAK2, JARID2, JMJD1C, KANSL1, KATNBL1, KCNK5, KDM2A, KHSRP, KIAA0232, KIAA0319L, KIF13A, KIF2A, KLF6, KLHDC10, KMT2A, KMT2C, KMT2E, KNL1, KPNA4, KSR1, LARP1, LDHA, LEPROT,
LIAS, LRCH3, LRIF1, LUZP1, MACROH2A1, MAML2, MAN1A1, MAN1A2, MAP3K4, MAP4, MAPK6, MAPRE2, MARCHF3, MARK3, MAST2, MCM4, MCM6, MCM9, MCPH1, MDM2, MEF2C, MEIS2, METTL15, MGRN1, MIA3,
MICU2, MKI67, MKLN1, MROH1, MRPS25, MRPS27, MSH2, MTCH2, MTMR3, MTREX, MYB, MYO19, MYO1D, MZT2A, NAA25, NAP1L1, NAT10, NCALD, NCOA1, NCOA3, NDC1, NDUFV1, NELFCD, NF1, NF2,
NGLY1, NKAPD1, NKTR, NLRP1, NMU, NOL9, NOM1, NPM1, NR2C1, NR2C2, NR3C1, NR6A1, NSD1, NT5C3A, NTAQ1, NUMB, NUP155, NUP214, NUS1, NVL, OGT, ORC3, OTUD7B, OXR1, PABPC1,
PAFAH1B1, PALS2, PAN3, PARN, PARP1, PCDHB16, PCNX4, PDE7A, PDE8A, PDIA3, PDSS2, PEX14, PHC3, PHIP, PIGU, PKN1, PLAA, PLCB1, PLOD1, POLR1B, POLR2B, PPA2, PPARD, PPIG, PPM1H,
PPME1, PPP1R10, PPP1R9B, PPP2CB, PPP3CC, PRDX1, PRKAR2A, PRKAR2B, PRKCSH, PRKDC, PRPF38B, PRRC2C, PSMA1, PSMD11, PSMD5, PSME4, PTBP2, PTER, PTP4A2, PTPN2, QSER1, QTMAN, RAB11FIP1, RAB27A, RAB2A,
RAD9A, RANBP1, RANBP10, RAPGEF2, RBBP6, RBFOX2, RBL1, RC3H1, RCC2, RESF1, REV3L, REXO1, RFC2, RFWD3, RFX7, RNASE3, RNF217, RNF24, ROCK1, RPL28, RPL30, RPL35, RPL38, RPL7A, RPLP0,
RPLP1, RPS5, RPSA, RRAS2, RREB1, RTN4, RUFY2, RUNX1, SAFB, SAP130, SBNO1, SCAF8, SCFD2, SCG3, SCMH1, SCN9A, SEC11A, SEC22C, SEC63, SEH1L, SELENOF, SEPTIN11, SF3A3, SGMS1, SH3GLB1,
SIN3B, SLC16A1, SLC19A1, SLC25A1, SLC25A21, SLC27A5, SLC35D4, SLC7A5, SLK, SMARCC1, SMC1A, SMC4, SNX29, SPECC1, SREBF2, SRMS, SRP72, SRRM2, SSBP3, SSX2IP, STAG2, STIP1, STRN3, STXBP4, SUPT3H,
TANGO6, TAOK1, TASOR2, TBL1XR1, TCP1, TEAD1, TENT2, TGFBR3, THOC2, TIAM2, TLK2, TMEM131L, TMEM209, TMEM33, TMEM50B, TMEM64, TMEM87A, TMOD1, TNIK, TNPO1, TNPO3, TNRC6B, TPCN1, TRAPPC8, TRIM28,
TRIP11, TSLIG1, TTC19, TTC27, TTC3, TUBA1B, TUBB, TUSC3, TXLNG, TXN2, TXNRD2, UBE2D2, UBE2J2, UBE3C, UBN2, UBR5, UBTF, UPF3A, URB1, URI1, USP25, USP4, USP47, USP6NL, VARS1,
VKORC1L1, VPS72, VWDE, WAC, WASF2, WRN, WWC2, XPO1, XPR1, XRCC6, YIPF6, YWHAE, YWHAZ, ZBTB11, ZC3HAV1, ZC3HC1, ZFP36L2, ZFPM2, ZMYM4, ZNF121, ZNF207, ZNF3, ZNF609, ZNF721, ZYG11B

Gene list: K562 CERDULATINIB 1ΜM 24H
